Gene set: EPSTI1
Species: Homo sapiens
Database: Harmonizome dataset LINCS L1000 CMAP CRISPR Knockout Consensus Signatures
Description: epithelial stromal interaction 1 (breast).  (NCBI Entrez Gene Database, 94240)
Link: https://ncbi.nlm.nih.gov/gene/94240
Set type: gene perturbation
Association: gene-gene associations by differential expression of gene A following perturbation of gene B
Measurement: gene expression by L1000 assay

Increased expression (250):
MAP7, OLFM4, FGFR3, FABP1, RPS4Y1, TMT1A, TECR, GAS6, PLK1, SDC1, RAPSN, CCNF, CDC20, CXCL14, LEFTY1, MMP9, ITM2C, CXCL12, CLC, MYBL1, SLC3A1, DNASE1L3, THY1, MMP12, ANPEP,
KRT20, BGN, DCXR, PRRC2A, MUC2, CLCA1, GREM1, IL7R, CA2, HMGB3, CDH1, CDCA4, VCAM1, MYBL2, CD9, AKR7A3, TMEM158, LCN2, EIF5A, HTRA1, TFF3, TST, AKR7A2, FOXM1, JCHAIN,
IGFBP4, ARPC4, LMNB2, ECI2, PDGFRA, IMPA2, SLC26A3, SLC27A2, ALDOA, IKZF1, MAP3K5, BIRC5, SLC37A4, ACSM3, RNF167, ZG16, LIG1, PLAT, MARCKSL1, DHCR7, NNMT, NSMF, PTP4A2, POU2AF1, SPINT2,
S100A12, DHCR24, AMH, PRKCA, PFKL, AOC1, CHI3L1, MCOLN1, WT1, CLEC11A, ATP5F1D, FASN, CYP4F3, TSPAN4, TAF15, PAFAH1B3, ISYNA1, CA12, SLC39A8, SRGN, MCM5, DHRS11, IGFBP2, CRISPLD2, UGT2B17,
MOK, PID1, CST7, ENG, METRN, PRKCSH, SERPINA1, FTH1, HNRNPA0, FXYD2, LAMP5, CEACAM7, NOTCH1, NR2F6, ANXA6, ZBTB18, PCK1, HEPH, PXMP2, MYCL, QPCT, QPRT, NID2, UGT2B15, DGKZ,
CD320, NETO2, KIF18B, POLD2, SPAG5, KRT8, RANGAP1, THOC6, HMGCS2, FARP1, PRDX2, AP2M1, PBLD, SIGIRR, IDH2, DDAH1, HMCES, LGALS4, AHSP, H2AX, LMNB1, PRR5, CUTA, AURKB, RUVBL1,
XYLT1, ATP5MC1, NELFB, PDE9A, ABCA2, LXN, BLNK, LSM5, CTSK, SORL1, DPEP1, FSCN1, SLC2A4RG, KHK, PUF60, CIT, ALDOB, PTGER2, NR2F1, SERPINE2, TTC38, P2RX5, INTS1, ISOC2, AGTR1,
UBE2S, SATB2, PSMD2, DLK1, GATAD2A, GPI, SCRIB, KLRB1, POLR2I, FARSA, TOB1, PDZK1IP1, COL10A1, NT5E, CYBA, GAL, JAG2, VOPP1, SELENBP1, TAX1BP3, ARG1, LRFN4, PCOLCE, CDH17, RECQL4,
ITGAE, DAXX, PCCA, TM7SF2, GBA3, PLA2G7, EVA1B, ZNF329, TPSAB1, PRG2, KCNK5, CAMP, FADS1, AP2S1, SLC25A10, TRIM28, HOXC6, PRODH, GPA33, SLC44A4, NT5DC2, EFHD2, PFN1, CD81, ARHGAP22,
NDUFS7, ADD3, CD79A, CDT1, LRRC19, ALPL, PWWP3A, SAC3D1, HADHA, FRAT2, NAT2, ABCC4, DAB2, TUBB4B, IFRD2, POLR2L, GPSM2, USP22, DEFA4, RNF187, NDRG2, UQCRC1, CYFIP2, EPHB4, PSD3

Decreased expression (248):
IFI27, TNFSF10, IFI44L, XIC, COG7, SERPINB2, IFIT1, MYBPC1, ATF3, IFI44, CSTA, PEG10, TTN, TENT5A, FHL1, IFIT3, ARHGEF3, CAV1, OAS2, SSBP2, VLDLR, CARMIL1, ISG15, MX1, CHAC1,
DEPP1, NIBAN1, AKAP12, CAV2, MX2, PLCB1, ASNS, CYP1A1, CSRP3, EGR2, TNNC1, BCAT1, ANXA3, LDB3, FN1, CKM, TACSTD2, CNTN1, ISG20, RBMS1, SLN, ACTN2, FABP7, GPC3, OAS1,
COG5, SSX1, DHRS2, DDIT3, CRYAB, IFIH1, KLHL41, CD164, PTPRM, CD55, IFI6, CES1, MYO1C, NRN1, USP18, EIF5, MYL2, GNS, ERBB3, ACTA1, CPD, CXCL10, EGR1, TNNC2, ABLIM1,
MGP, COPA, RELB, MYL1, RSL1D1, IFI16, EGFL6, PMAIP1, ANXA1, ITPR1, TRIM22, ADGRL2, KDM3A, POSTN, FGG, ZNF652, MBNL2, PPP1R15A, SERPINB8, CADM1, SSPN, LAMP3, HACD3, RIOK3, STXBP6,
CCL20, SH3GLB1, TRIB3, NFKBIA, SLC2A3, TDRD7, EMP1, KDM6A, AP1S2, TM4SF1, MYOT, SOX11, NCF2, MED6, BMAL2, CFD, OAS3, LGALS3BP, IGF2BP3, FLRT3, DKK2, ZNHIT6, CDKN1A, FABP4, GPRC5A,
CDK7, ACTC1, RPS6KA3, STAM, CCNB1IP1, NEK7, RHOB, ADH1B, DNAJC10, SMPX, HSPA1A, COL4A5, ITM2A, ZKSCAN1, HERC5, CTTN, ATP6V1G1, GNAS, SERTAD2, MYOZ2, HLA-F, TSPAN31, PCOLCE2, HSPB8, UBE2B,
FZD6, PSMB8, RSAD2, MYC, MAGEA3, DDX21, STAT6, GALNT7, LAMB3, SAMD9, BST2, IRS2, ROBO1, IDH1, UBE2H, XAF1, SELE, MYOF, DUSP10, PTGER4, GDE1, KIN, KRT13, HSPA6, SNAPC1,
HMOX1, RTP4, HSPB7, USP15, IFRD1, RABGGTB, ATF4, RAB1A, LY96, TPM4, SOX4, CCN3, ADIPOQ, IFIT5, MEOX2, GPC4, USP9X, EMC2, TAX1BP1, NPM1, CXCL11, BCHE, STATH, CASQ2, LMO3,
MEN1, APOBEC3A, NDFIP1, BAZ1A, ZNF394, TKTL1, CMAHP, TGFBR3, ELL2, DDX60, KCNJ8, TMEM185B, SCARB2, LUM, PNO1, STAT1, YBX3, STC2, COL15A1, GUSBP3, EIF2S2, MARCHF7, EFEMP1, MYO1B, CSRP2,
PIK3C3, SYT1, SINHCAF, ERGIC2, STK38L, DCLRE1C, TRIM38, TCF12, IFT57, GABRP, SLC5A6, BTG2, PALMD, MPHOSPH8, TPM3, FRS2, PPFIBP1, NIT1, ZNF430, KHNYN, IL1RN, MAGEA12, ELOVL4
